Gene list: GSE183041 1 V 0 CISPLATIN HUMAN (part 1 of 2)
Species: Homo sapiens
Database: Enrichr library RummaGEO DrugPerturbations 2025
Study: GSE183041
Set type: genes differentially expressed after treatment with a drug or compound
Resource: https://rummageo.com/

Up-regulated or higher (1670):
GOLPH3, ARHGAP31, CSTF2T, ZNF419, LYST, NSD1, RIPK2, H2BC12, TMEM184A, DDX5, WSCD1, PDLIM5, MYD88, C1S, SLC25A48, TFAP2A, MCCC1, ZNF260, ANKHD1-EIF4EBP3, WLS, CAMK2N2, TAB3, PKN2, RUNX3, SPTB,
CHSY3, ARHGEF16, OAS2, ZFP62, UNC13D, RNMT, PIGX, EGR4, XYLT1, SHF, TMC4, DCP2, DLL1, NEDD4, CPOX, BBLN, ESYT1, ANKRD31, UBE4A, VPS13A, RREB1, DBF4, VPS13C, ST6GAL2, EEF2,
SH3BGRL2, IGSF8, ABCA2, ATP8A2, PPIF, NPC2, PTPN13, SLC39A8, IL17RE, ANKIB1, GLYCTK, PRR22, ATP12A, GNPTAB, PLTP, ANKRD22, PLOD2, KCNAB2, DCUN1D4, MRPS30, CDC42BPA, H2BC21, LRIG1, MYO6, CAMTA2,
IRAK1BP1, ZNF717, ABHD14B, IDUA, PCDHGA12, RBM19, SLC1A4, KCNIP3, PEDS1, ABLIM1, PRDX5, PIK3R2, PLSCR1, SERINC1, DGKG, SIAH1, ARHGAP1, TXLNA, NODAL, TSPAN1, H1-2, OSGIN2, UMPS, PCDHB8, TSC2,
HGSNAT, BEGAIN, ARID4B, MIURF, MTARC2, SUMF1, ARHGAP42, VSIG8, BCL2L11, SLC6A8, STK17B, PLXNA4, PLEKHG5, ITPKB, MCF2L, MIA3, PCM1, SUCO, CEP170B, SLC38A4, HEATR5B, ARHGAP6, DTD1, HPN, CPLX1,
ARFGEF1, ZNF512B, GPER1, SH3RF3, CRIP2, RFPL2, FOXP1, CGGBP1, APPL1, RTN4R, CST3, CRELD2, ZNF862, MB21D2, EFNB3, TRIM38, RAB36, DEF6, NMI, ETV1, FTH1, RPL17-C18orf32, TLR10, E2F7, FHIT,
PRICKLE1, BMP2K, LPCAT1, FRMD8, RTEL1, LURAP1L, AFF4, IRS2, ZNF445, RANBP17, DDX39A, WDR11, RPLP0, IGBP1C, ERC2, ZFYVE27, PJVK, PDZD8, PRPH2, NCAM1, CD81, ADCY5, RSPH3, UBXN2B, NEIL1,
ZNF711, FASN, RPL36, SCAP, SUSD5, PHC3, DNAJB14, RAP1A, TRIM9, ETFDH, DUX4, WDR5B, KAT14, ITGA2, DCAF11, BICDL1, PHYHIP, RAB13, GPR20, SLC12A7, TMEM167B, GOLIM4, B3GALNT1, SMARCA2, C4orf50,
ARHGEF7, C3orf62, SSBP2, FAM174B, RTL5, EEF1G, ZNF654, ARL15, NDUFAF2, TEX14, ANKRA2, CCDC51, F11R, PARP3, MYOC, ISOC1, RAP2C, ALDH5A1, CCDC188, FKBP5, DENND6B, FCGR2B, FGF1, CHMP2B, MAPK8,
GM2A, PIK3R1, ARHGEF2, SMIM29, ZXDC, NSUN2, PEX6, DUSP8, COBL, SPRY4, MYO5B, PDPR, IRF2BP2, GOLGB1, MTG1, GNG12, ARRDC3, HEATR5A, ETV4, SHTN1, CYB561A3, IFNGR2, NRN1, MGAT4B, BCL11B,
UGCG, DDC, DLX3, IQCJ-SCHIP1, HEMK1, DMTF1, SNX14, TTLL6, PINK1, H3C7, ZNF185, SEC63, DOK7, ZNF467, CANX, VLDLR, STX16, NCDN, ZER1, RPL15, EBF2, SYNC, OLFML3, SIAE, FOXN4,
HEG1, SMC4, EEF1B2, SLC38A2, UNC79, MYC, C1QTNF8, UBL4A, PKD2L1, MTDH, ATF7, P2RX6, ZNF462, REELD1, GARRE1, TMEM43, DDN, MRPS25, LRRC73, SAR1B, MXD1, BTN3A3, DRAXIN, PRKAB2, FMNL3,
TMEM131, POLR1F, CIC, COQ8A, NBPF1, LBHD1, ADIPOR1, TTC1, HEXIM2, NBPF12, DCAF5, KANK2, DIAPH1, KIF13B, ARHGEF28, TFPI, ZNF503, NEK9, MSX2, EIF4EBP2, TNPO1, SPART, ANKRD2, ZNF197, PHYKPL,
CEPT1, SLC38A10, KRT15, PDCD6, CFAP47, PLA2G6, LCN12, RUBCN, ARHGAP4, CCND3, SLC38A1, HAP1, CYLD, SH3PXD2A, C6orf62, RPS15, GHITM, CFAP44, CLEC11A, RGS17, RASAL1, UBALD2, CMTM3, HCN2, CREG1,
DNM1, GPX1, PPDPF, REXO2, DNPEP, MFSD11, EIF2AK1, MAST4, DCLRE1C, NDFIP1, NIBAN1, RBM15, RPL19, TPBG, IKZF5, APBB3, ULBP2, FBXW5, NRXN2, HRK, PBX1, RNLS, KLHL24, C1orf105, CACNA2D3,
CYB5D2, ERAP2, PPM1H, NLRP1, HEBP1, TKFC, SH3BGRL3, RGPD6, CCR7, RSAD2, SLC25A40, PRXL2B, HAND2, PLCXD2, NLRC5, RAP2B, TRIM2, ASCC3, PNKD, RSBN1, HNRNPF, ARPC1B, IL17RA, CLINT1, KLHL15,
HTRA1, HIPK2, KAT2B, SETBP1, NUCKS1, H4C15, CALCOCO1, GNPDA1, FUOM, SLC12A2, TBC1D10C, MMAB, COL5A1, RASSF8, STX4, CHEK2, SMIM14, FGFR1, PEX12, ATOSA, USP19, PARP8, P4HB, GPC4, CEP15,
BBC3, PROX1, ZNF580, SPATC1, TK2, CEP63, SEPSECS, LAMB3, SNCG, KCNC3, JMY, BEST1, REPS2, SDC3, ACP6, MAB21L3, LGI3, RBM47, RNASEH2A, CARNS1, SPRYD3, KIF20A, KDM7A, SIDT2, SPAM1,
PCDHB16, MKX, ADI1, CFAP45, CCDC191, MTHFD1, ZNF622, RAD17, CALM1, SGPP2, CCDC40, ZNF283, RPL10A, ETV5, PIK3CA, RBCK1, HNF4G, ABHD5, ANAPC16, RNASEH2C, REV3L, EDEM3, PRSS8, ECI1, DENND11,
SCYL2, ZKSCAN8, NBR1, ALCAM, TPD52, NIPBL, KIAA0586, ABCC2, SPMIP1, KLKB1, ADAM15, AKAP6, CDC42BPG, PORCN, IGF2R, SENP7, LEPROT, DSTYK, TEPSIN, SYNM, CCDC33, RPS14, GLG1, EPHX1, CHGB,
CSAD, FAM163B, STARD3, SIM2, LARS2, TMUB2, TMEM59, DENND2B, ZNF302, PARP4, PCGF2, DPP7, TIMP1, MAN2A1, RBM8A, TAPBPL, NUCB1, ZNF596, PEX5L, CASP9, BRD8, SEMA6D, ZHX1, ERO1B, CAPN3,
DPYSL2, STMN3, RNF44, KLF4, CT45A1, PIK3R3, ACAP2, COLQ, RPL30, ACVR2A, SLC9A3, KMT5A, NFIB, RPRD2, VWA5A, CNTN2, PRKAR1A, ATP8A1, SFMBT2, TCTN1, FAM91A1, SLC6A4, TAF7, GABRG3, CTDSPL,
ZBTB41, SLC41A1, CCNG2, KLHL20, PXK, EXD2, TACR2, PACS1, L1CAM, LDB3, NCOA2, DLGAP4, SCAMP1, ZNF33B, LRATD2, SLC25A6, HDAC10, RETREG2, CLCN4, ACAA2, PPP1R10, ZNF747, CYP39A1, BARHL2, HS3ST3A1,
DYM, TGFB1, SLAMF8, ELL3, PID1, TCP11L2, SRI, GPT2, ORAI3, GRN, FAM3C, LARP1, CHD4, CD300C, ZHX2, APLP2, TNFRSF1A, SDF4, ARHGEF12, FCGR2C, C9orf72, PRKAA1, HSP90B1, KLHL14, SLC27A1,
TLL2, FAM89B, SYNGAP1, TTC16, RAI2, POTEE, CLPTM1, HROB, GOLGA1, ATF7IP, DCAF10, INPP5K, EDEM1, BACE1, FAM8A1, SASH1, EHD3, FNDC10, ANXA9, INKA2, HIPK1, SLCO3A1, ZC3H8, GULP1, SYNE1,
SLU7, INHBC, DNAJB12, EIF1, EN2, INO80B, NBPF11, MOSPD2, RIMKLB, NSA2, TTLL3, HSPG2, CXXC4, MYOM2, CXCL16, SLC7A1, GJD3, ARHGAP23, EHBP1L1, SLF2, ACADVL, COL5A3, SORBS1, S100A9, OTUD7B,
NR2F2, GFM2, GBP1, TRIO, BSDC1, CKLF, MITF, KRT18, SLC25A28, TMEM87B, UNC13A, KRCC1, HYOU1, URM1, PTPRA, PIDD1, MGAT4A, ASH1L, LIX1L, LIPJ, ATN1, PCDHGB2, TLR3, PGCKA1, MLLT6,
DHDDS, SPRY3, ANKRD46, MEIS2, SETDB1, CLEC18B, SP140L, UBTD1, PTEN, HSPA9, ST7L, LGALS3BP, CIBAR2, SPATS2L, INTS6L, JMJD1C, TMEM106B, OS9, GATAD2B, SOAT1, SMAGP, RBM43, RPSA, HECTD2, IFIH1,
MTR, PRAC1, BMP1, KCNC4, SLC7A5, BOD1L1, RPL41, TXNDC15, ZFP42, PCNX2, PNPLA2, YES1, PLA2G3, COL17A1, DTX3L, VGLL3, LEMD3, NUMA1, SNORC, LPIN1, ZMYND15, MPC2, PDLIM1, CTNNA1, LTB4R2,
KDM5B, KRIT1, SFTPA2, TAF7L, PROC, RNF112, ERVW-1, PCDHGA5, CROT, ENTPD2, KCTD1, SPECC1, EEIG1, RRM2B, PGBD4, SYTL1, NDFIP2, ZNF511-PRAP1, PLAGL1, SERPINI1, BHLHE40, NXPH4, PLXNA1, SYT5, ARC,
SIL1, PPP6R1, MORN4, RPL26, NIPAL2, ATP1A4, YPEL2, BTG2, NEK11, MOV10, TOMM70, FCHO2, CTSD, PYGO2, TRIM33, HNRNPU, ZNF518A, CEBPB, UBTF, AIFM2, IGFBP5, MDM2, ATP11C, B4GALT3, CTSO,
FAM120A, HERPUD1, ARHGAP5, STC2, SQSTM1, MRC2, LRRC34, LMAN2, PDE8A, GSTM4, ADAM8, RUNDC3A, KCNJ2, H2AJ, PLXNB3, ACOX1, NREP, KLF12, TRNT1, RBM5, FER, SRPRB, LINGO4, GOLT1A, MAP7,
ZSWIM8, FGD4, SLC16A2, ATXN7L3, PRKD3, HIPK3, ZDHHC2, HADH, TBC1D9, RGL2, UBALD1, DNAH1, SEC24C, GSE1, CYB561D1, SERINC5, GDF7, MARCHF8, KHDC4, CDT1, ST8SIA5, ACY1, MYH15, OXCT1, TMEM25,
FAM78B, HSD17B4, FBN1, PLPPR2, PERP, RETREG1, CLSTN3, AARS1, SPATA20, GRK5, LURAP1, CYFIP2, ATP6V0E1, SARM1, BEAN1, NIPAL3, CMPK2, CFAP36, LINGO2, AFF2, PFKL, OAS1, ACBD4, C2orf42, TP53I3,
FBXO32, SRPK3, ATF3, GTPBP10, PAX6, EGR1, PTGFRN, TEX19, NAB2, RTKN2, ABHD10, TBKBP1, ERBIN, TNS1, EEFSEC, DIPK2A, SNRNP48, ANKH, WDR19, PPP1R12B, EIF3C, CDIP1, TRIOBP, LLGL2, PPM1M,
RHOC, PLCH2, SLIT2, EIF4E3, GPAT3, ITFG1, SH3TC1, ALG3, TRIB1, TBC1D8, NAGK, HARS1, SCD, MICU1, TENM3, SPRY2, AKAP5, PLXND1, SLC24A1, MMRN2, SEL1L, PLEKHM3, NOA1, FRY, SLC23A3,
VSIR, TERF2IP, ZBTB1, SPNS2, ARRDC2, SF3B4, CREB3L4, NKX3-2, FAAP100, HESX1, IGFBP6, LY6E, SLC3A2, ZBTB47, NAALADL2, SATB2, BSN, TRIB2, NECTIN3, MBD6, TAF13, NOP53, RBM22, UHMK1, MTUS1,
BCL2, SELENOI, PRDM6, ITGB8, VAMP1, PKD1, BAG3, FAM13B, TRAPPC13, HNRNPA2B1, LRIG3, METAP1, NCAPG, NUDCD3, PCDHB7, TRIB3, IQCN, HTD2, REST, AKAP9, SUCLG2, TMEM178B, JAZF1, CMTM1, TDRD6,
RAB33B, POLR2H, SEMA6A, DOCK10, DLX5, CT45A10, RGMB, MSRA, PARD3B, HSPB7, SLC35B3, WDR48, PRICKLE4, ALDH6A1, CDK14, SDCBP, STK4, MINDY1, STX3, FAM120C, WDR90, ISY1-RAB43, MEAF6, KATNAL2, S100A6,
ITGB4, CREB5, CARD9, TPT1, PLSCR4, KLHDC3, TFDP2, LRP10, CIAO3, ATAD1, BBX, SLC60A1, MPRIP, SEL1L3, FOXF1, DRC9, IL6ST, MEGF8, NPR1, LARS1, SLC9A7, HINT1, GRID1, STAG2, CPEB2,
SMCP, SLC12A9, TTC34, MYL5, RNF115, ELOVL7, ANGEL2, CRACR2B, CDK2AP2, ADAMTS4, CATSPERG, LRRN2, ABCC5, TOP2B, TENT5C, ACAD9, TKT, FAM53C, CAMLG, DDAH1, RPL8, STAMBPL1, RPSA2, RNF150, MDGA2,
ATRIP, ZBTB8B, SLC25A27, FDX1, ISYNA1, OLFM1, NAP1L5, TMEM38B, MYCBP2, TP53, VAMP5, ZNF275, SAP30L, OGA, TTLL11, OSBPL8, SSH3, SPOCK2, CADM2, DHCR24, TARBP1, CYP4V2, WDR45, DDX49, MARVELD3,
JPH1, GNB4, TRIM44, ATXN7, RB1CC1, CD151, OGDHL, SMAD1, GLTPD2, ATL1, CBX4, CCDC50, OTOGL, TSPAN32, PURB, LRFN5, TNRC18, SPCS3, CYP4F12, SEC31B, WDR82, WSCD2, TRMT9B, NCOA3, GOLPH3L,
RNF145, POU3F3, LAMA5, MARVELD1, NALF1, SYN1, DOP1A, KCND1, SERPINA2, TRIM41, UBC, ITGA10, LEF1, EPHA1, TYSND1, TPRG1L, GNAO1, UBE2L6, TTL, LAMC1, ZNF184, CRAT, IRF2BP1, PDE11A, ASAH1,
LMNA, ARHGAP26, LIPK, SARAF, MAP3K12, UCHL1, FAM234B, TRIM52, RACK1, GOLGA8N, MEF2A, GABPB2, ALDH9A1, ADSS2, DYRK3, SHC1, CAPN13, KIAA0319L, HADHB, ARAP2, BGN, POLH, DEPTOR, GLB1L2, KCNH8,
CEP104, PCBP4, RHOBTB2, XRN1, H2BC5, ZFHX3, PPP3CA, TAGLN2, GABRR2, MAGEC3, CCDC144A, RB1, PCMTD1, COL9A2, NR1H2, GRHL3, CT45A7, CPT2, OBSCN, ACTA2, TMEM50B, ZNF549, PARP10, ANXA7, ARID2,
STRA6, ELOVL4, ARV1, RNF43, SSBP4, CENPH, DOK3, FNDC5, FDXR, ACADM, MMAA, ARPC4-TTLL3, SERINC3, FBXL15, SLC49A3, KCNH6, HSPH1, FAM114A1, EIF2B2, ACOX2, DENND4C, IRS4, PNMA3, DECR1, TMEM54,
MDK, MVP, DNAJB11, SQOR, IFNAR1, EGR3, PRSS51, C21orf91, MCCC2, MBNL3, CIZ1, CDK18, KIAA1143, ATP13A1, RAPGEF6, PCDHGA6, KIF1A, ATF6B, SDSL, SLX4IP, LNPEP, CERS6, ADRA1A, TSPAN10, UBL3,
DHH, MRNIP, AK4, PODXL, ACAP3, IMPDH2, KLLN, HRNR, PTP4A1, NR3C1, TFB2M, RTL9, ARAP3, AVPR2, FNIP1, APOL1, BAIAP2L2, MUC19, SPRED2, CERS2, MYO1D, TMEM109, SHMT2, PGBD5, MERTK,
CCL2, BMPR1A, PPP1R13B, ATG2A, FEM1C, PCSK5, SOSTDC1, GNAI2, FOXO3, TM9SF3, MFGE8, CNOT6, RHOA, AATF, OGG1, TRIM59, PNKP, DCBLD2, PEX11B, BTG1, MAPK8IP1, GBA1, CREBRF, RYBP, RPL35A,
EFNB2, FAM111A, RINL, REEP3, JADE2, QSOX1, DDX19A, ZBTB2, PLD3, PNPO, HMG20B, ZNF703, RPS24, TGFA, INTS3, CYBC1, SLC25A36, TRIP6, COL4A5, RPL29, NMNAT2, DPH1, SDCCAG8, SHISA5, ZBED3,
PTK2B, RPL13A, RPS2, ENSA, RRP12, CNOT12, HAPSTR1, GLMP, INHBE, PLEKHA2, C14orf132, RNF130, CHMP1B, BTBD3, TUBGCP6, TPBGL, PABPC1L, PTPN4, PRKCA, CERT1, PAN3, ZC3H12C, DCTN4, IGF1R, TOLLIP,
MAN1A2, KIF2A, GSTO2, DERL3, NUPR1, CHRNB2, CMTM4, NFKBIL1, TRAK1, DYRK1B, KCND3, ZNF827, AP2M1, FGL1, GPR137B, APEH, ABCF3, EPRS1, SPSB3, YY2, MTMR11, SEC61A1, RPS4X, PRKCZ, GKN1,
SLC7A2, CCDC6, STT3B, ENGASE, CUL4B, RPL37, SHROOM1, TMEM121B, DUSP16, BROX, PTPRE, RGS5, RGMA, COXFA4L2, HOGA1, TMEM175, SLC30A1, GRK2, INPP5D, PRLR, NIBAN2, CPEB3, SCAF11, EPB41L3, SMPDL3B,
CREM, LRRC37A3, C11orf21, SESN2, NAB1, ZNF423, GLE1, UBP1, TLR7, PSD2, HBP1, CD276, ELK4, MAMDC4, NPDC1, RIOX2, UBA7, CHPF, PSMF1, COX15, H2AC19, SPHK2, RIMOC1, S100A1, TMEM181,
ZBTB20, H2AC6, LIPN, PABPC1, HSPA13, SCART1, DMXL1, SLC25A10, SALL1, DAAM1, STAT3, GATA3, KNDC1, LONRF2, LOXHD1, RPL14, PARM1, CCPG1, ECHS1, OGT, RPS27, TNS4, SLC7A11, SAMD12, HMGCR,
NCOA1, LIPM, SLC5A11, KCNN4, MROH7, FAM174A, HOXC8, PTGR3, RECQL5, RAD51C, GIT1, PAPPA2, SESN1, ATG3, ALDH7A1, NOTCH3, UAP1, RAB29, KLF9, C3orf22, RAD18, DLX4, NANOS1, ZAR1L, BMPR2,
OVOL2, ZDHHC23, AVIL, GLRA3, KATNB1, GNS, ETF1, SLC30A5, ADGRL1, MOAP1, EFR3A, ARHGAP17, DDX10, TMEM179, TTC39B, BLCAP, TTC13, CD248, PIGC, TRPV6, COL4A6, RIPOR3, ATP10A, ZFYVE16, TMEM129,
MCUB, AFDN, TSHZ1, NPAS3, TRIM23, WDR55, GLCCI1, TLR1, ATP2B4, JAK3, MANF, BMAL1, NBPF10, KCP, CTNND1, PCBP2, POTEI, FOXP3, D2HGDH, ADGRF3, BACH2, A2ML1, DNAJC21, ABHD14A-ACY1, MSL3,
PARP15, AAAS, ABTB1, DNAJC6, OSGEP, SH3GL1, BRME1, GJB5, DELE1, N4BP2L1, WHRN, AP5Z1, MOCS1, CSRNP1, RHPN1, NFE2L2, SMAD5, CACNA1D, HTR1F, PPM1D, CT45A5, TGOLN2, PCDHGA10, ATP10D, SYT13,
NNT, DDX60, ACBD3, DOCK5, ZMIZ1, DLX6, LCA5, ITIH4, UBXN11, SLC26A2, CCDC14, TNIK, SH3BP5L, PCDH1, PCF11, POU1F1, SH3D19, ATF4, ZNF770, RPL32, GALNT2, PLXNB1, LENG8, LHX4, POLR1B,
RPS18, S100A4, SARS1, ST3GAL6, PCMTD2, RADX, ATG13, SSTR5, NBPF3, CIB1, AMPD2, CLK4, CALML6, CD52, CEP350, DDIT3, WDR3, LYRM7, PBXIP1, METTL13, IER5, GRPEL2, UROC1, TOMM34, IGFBP2,
RIN1, KPNA1, GATD3, SESN3, CAMK4, FN1, ALOX15B, SUSD6, TBX3, ARRDC4, BEX2, EMC3, LMBRD1, PTOV1, IER5L, CMBL, JUND, STX6, SELENOP, KCTD3, COMMD3-BMI1, UBE3B, DDIT4, PJA2, NUDT16,
RPLP1, FHDC1, USP4, KIAA1614, RNF144B, LRRC58, SLC35G2, MARCHF6, CEP120, STAC3, TBC1D5, MSX1, TMEM170B, WDR17, BCL6, ZNF621, SLC45A3, CMTM2, PRAP1, IFT122, MBNL2, HOXB13, RPL10L, MELTF, TUBGCP2,
NXF3, CDK7, YTHDC2, GPRASP2, CD164, PFDN5, HLCS, PRRT3, JUN, NFIA, HMGN2, RORC, BAIAP2, TAF15, ANOS1, NEK7, VAT1L, TCTA, NCOA4, PTCD2, OSBPL7, FBLN7, TOGARAM1, SYVN1, SCNN1A,
SP100, HSPB6, NHP2, EOLA1, ZNF648, RPL28, MCOLN3, NOTCH1, VGF, H3-3B, ABAT, DNASE2, DAND5, CFAP70, ZNF324, TBC1D9B, OSBP, ACTG1, CD82, CNTNAP2, ESPNL, GPCPD1, BAZ2B, DCAF8, ZMAT1,
C1orf162, THNSL1, AKR1C3, NKX2-2, NQO1, PDE4DIP, TSPYL2, ZNF550, FCGBP, EXPH5, FA2H, RGPD8, CLCN7, TRIM66, HEXIM1, PCDHGB3, TNFSF13, PRNP, CALCRL, YEATS2

Down-regulated or lower (1691):
SLC29A4, ITPR2, CWC22, NR4A2, MYO5A, IFITM3, BMP5, GPD2, ARHGAP9, LSM12, DPH6, PLEKHG2, CREBZF, TMX4, ZNF724, HNRNPC, EIF3E, ITGB3, EIF2AK2, PFKFB3, TUBB2A, DBNDD2, POPDC1, TENT5B, RGS20
